Organism: Homo sapiens
Source: Enrichr library L1000 Kinase and GPCR Perturbations
Set type: genes differentially expressed after knockdown, knockout, mutation or overexpression of the named gene
Resource: https://clue.io/

Up-regulated or higher (300):
RGR, ZNF696, GPR50, YWHAH-AS1, RBM12B-AS1, SNX29, KIF17, TAF4B, MYCNOS, TECTA, ST8SIA2, GDF11, RBPJL, MAGIX, AFF3, FOXE3, ZFP37, OR2B2, RAB40AL, TRPM1, RIC3, AFF2, ZBED4, SEMA3E, NDUFA5,
RS1, TNNI3K, APOL5, GRIK4, BICDL1, PCDHGA11, TMEM39B, MED31, OR2J3, CASP10, CDK5R1, TAF6L, RPUSD2, LOC100131825, THPO, LPAL2, VPS50, MIP, MAGI2, CEP164, DISC1, CEBPD, FLJ11710, SUGP1, PMCHL1,
GDAP2, RBPMS, TGDS, CRHR1, ZNF235, LPAR2, CDK2, MYEF2, KCNK13, ABCC8, ICOSLG, RLBP1, ADCY9, HR44, SPATA31F2P, SLC7A4, AVPR1A, KCNJ13, TEX13A, NEU3, SAA3P, DNAJC4, GJA9, CNR2, MOB3B,
PRKG1, JAK3, FFAR3, CEP41, GARNL3, MOS, PGPEP1, GPR137, OR1F2P, CYP2A7P1, ACTL6B, TPSAB1, TBR1, CCKAR, PAX1, DDX18, TXNRD2, RRH, KISS1, GRIK1, MYC, MUSK, PRDM9, RPS28, TP73,
TRHR, CYP2U1, SLC4A5, LRIT1, MEP1B, SLC25A17, GOSR2, KCNC4, SREK1IP1, LOC100093698, TGFB3, LLPH, CHRND, OR1A2, TAS2R16, LATS1, AQR, SGCD, SLC28A2, SLC19A4P, GOLT1B, YTHDC2, SH2D3A, LOC441204, PRMT8,
OR2W1, IL5RA, LRRN2, EPN2, SMNDC1, MAGOH2P, TOB2, SPIN2A, PGLYRP4, SERPINA1, PDE6B, TNFRSF4, PFKFB2, SORCS3, HYDIN, FOXD3, NR2C1, NPBWR2, CUL7, SLC8A1, GRIN2B, LHX3, AVPR1B, AJAP1, ZNF132,
GPR173, ZNF749, MRC2, RHOH, TBX10, MR1, ETV3, MOCS1, MAU2, TREH, TEX41, TDRKH, SPICE1, GRIA4, DSCR4, PCDHB6, CARD10, ZNF821, CRACDL, SOCS1, ZNF154, TULP1, EDA, SCNN1D, SUPT7L,
TACR3, TSHB, MC2R, BRME1, KCNB2, SCAI, USP22, FSHR, CDX4, PCDHGB6, ZNF10, GRID2, HCN4, DTX3, HOXD12, CA5BP1, RXFP3, KIF25-AS1, OCM2, CTAGE11P, SMG7-AS1, OR2H1, NPVF, CACNA1G, PTPN1,
ZNF215, PHKG2, CACNG5, P2RX3, GH2, RAB3GAP1, POFUT2, PRRG3, ATP4A, GNA11, JPH3, TRPC7, ZNF79, ONECUT1, AANAT, CXCL2, LRIG2, SLC35A3, SLC1A7, CRHR2, SOCS2, PCDHA6, MYO9B, KLF8, PCDHA2,
SLC30A4, S100A6, SLC25A42, FETUB, GLRA1, FKBP8, HHLA1, FGF6, OCLM, PTK2B, NEUROD4, KIAA1654, GPR17, NAG18, NRL, PLSCR2, ZNF217, DNAH2, GABRA4, CACNA1C, CENPB, SHOX, SLC52A1, VDR, PRDM11,
URB1, ATPAF2, BMP15, ENTPD5, F2RL3, ALX3, RPS14, PRICKLE3, LGALS13, SYNGR4, VN1R1, NEUROG1, RBM26, NFKBIE, BTN2A3P, OR12D3, ASMTL-AS1, HHIPL2, TSSK1B, RAP1GAP, SCAP, ZNF391, HCG4, LOC157627, PAX4,
SLC5A4, GUCA1A, AVPR2, ARMCX4, PIDD1, CHD5, PTTG2, POU6F2, GRIP1, ZNF440, NTN1, SHANK2, ZNF613, SCN8A, SEC14L3, NRXN3, TAPT1, G6PC2, ZNF221, PPP4R4, SCAND2P, KATNBL1, NFKB2, KLHL35, TBC1D30

Down-regulated or lower (300):
NCAPD3, CNOT4, HOXB9, GGTLC2, TIMM10B, ILRUN, SPX, AGPAT3, VPS16, SLCO5A1, PRKACG, BAZ1B, MCM3, MYH15, KIF22, GPT, RASSF8, RPS15A, B4GALT1, SMURF1, UBOX5, ESPL1, TBKBP1, EXOSC4, PRDM8,
RPL32, SLC13A4, ETV7, SHMT1, ADAM22, F2RL2, DAZAP2, EIF3F, PDE4D, DPF3, RPS13, LOC644450, MVK, LOC79999, LRCH4, EPN1, KPTN, ACAT2, KMT2D, PPARA, SLCO1A2, HOXD10, TPGS2, LOC729164, CALCB,
TIMP2, CT62, LGALS14, MAVS, SRPK2, NFYA, MTERF1, MTG1, PSIP1, STOML1, RPS18, RFC2, H2AX, SMOX, COG2, EHMT1, ZNF287, DDRGK1, SBSPON, EHMT2, CFAP70, S100A13, ZCWPW1, NUP188, AKIRIN2-AS1,
PTMA, LMTK2, ARHGEF12, NOP56, SLC25A23, IMMT, CHRD, AP5S1, SH3TC2, FKBP6, RPS10, STK4, PROSER1, NCAPD2, STYXL1, QPCTL, DUS4L, IDH3B, AP3D1, NKX6-1, FANCA, CAMK2G, APPBP2, KIR3DX1, VPS53,
PANK2, YIF1B, NUP214, RPSA, CNP, FLT3LG, FAM182B, CLTA, SLC39A9, SZRD1, ANAPC15, LINC01711, SNRPD3, MAPK14, KIAA0586, SLC6A6, ERN2, DTNB, GOLGA2P5, CENPS, HOXA7, STAMBP, HUWE1, LOC646934, FOXD2,
NSD1, CYTH1, ERO1A, RIT1, ADGRE2, GLRX3, COTL1, SUV39H1, THTPA, CENPF, REEP5, ACRV1, MNMIP1, SAP130, LEF1, HS3ST3B1, OGG1, SEPTIN7, SETD3, SHH, POMT2, RPLP0, TBP, DCTN2, ZMYM3,
SEMA7A, TIMELESS, SNAPC3, BICRA, RPL13A, VIM, FFAR2, UBE2A, ACVR1B, SLC38A12, DNM1L, OR7A17, ORC4, PHF24, BIN3-IT1, TTLL3, ADH6, TOP3A, NRDC, DSTYK, IFT122, CCDC15, KTN1, RPS4X, LDHB,
PMPCB, E2F1, CEP250, DDX46, SNTB2, MGST2, RPS27, PDE3A, ITCH, NEDD8, DNAJC8, GRK6, DLD, RBP3, IL12A, MBD2, GPR153, ADCY10, PIGO, PRKN, NR3C1, COG4, PURA, WAS, WDR1,
APOBEC1, NF2, RPS7, DVL2, KANK2, DIS3, ATAD5, AMDHD2, DNAJC16, THAP11, RPS23, PPARG, TAFAZZIN, MTNR1B, COA1, LRRC75B, NPHP4, YLPM1, SHCBP1L, EEF1A1, SETD2, BCL2L10, HNRNPU, CRYGC, RPS19,
IPO9, PPIA, RUNX2, PADI1, SMO, C2orf42, PHF3, PPP4R2, SLC6A2, TADA2A, DKKL1, RPL7A, MAPK1, DNAH3, CHD7, UTY, RBBP9, AGFG2, CCDC85B, CPSF1, RNF111, POU3F2, PCNA, CUL3, SLC35B1,
CMPK1, PBRM1, CHMP1A, ARL8B, ADD1, FMO6P, RAB4A, POLR2A, PCM1, RPS15, SP3P, NDUFA2, MTMR10, PITPNA, STUB1, ZC3H13, RPS6, CSNK1G1, KIF15, MAL, VAMP4, KRT35, MAP2K5, KCNK7, GATAD1,
BCL2, DNM1, FOXL1, TRAF2, TRAPPC9, KSR1, NOX5, PUF60, SH3BP1, EXOC7, DSTNP2, MXD3, ARHGAP26, PTPRA, EEF1D, KRTAP1-3, RNF113A, MRPS16, ACSBG1, AVL9, NUDCD3, DGCR5, HOXD11, DLG1, KLHL22

Gene set: NR3C1 knockdown 96h A375
